Cav1 Deficiency mouse GSE10849 sample 586
Mus musculus, Enrichr library Gene Perturbations from GEO

Study: GSE10849
Set type: genes differentially expressed after knockdown, knockout, mutation or overexpression of the named gene
Resource: http://www.ncbi.nlm.nih.gov/geo/

Up-regulated or higher (347):
Tpm4, Cdh11, S100a11, Rplp1, Rpl18a, Actb, Cfl1, Dpt, Crip1, H19, Lyve1, Efhd2, Cd34, LHFP, Ddx3x, Serping1, Fabp4, Atp6v0c, Col5a2, Rps24, Ccdc80, Ctla2a, Cd93, Ifi205, Ankrd1,
Mgp, Rps6-ps4, Eif1, Rpl3, Rpl5, Rpl7, Rpl28, F13a1, Actr3, Itga6, Postn, Ptgds, Rhoq, Pcbp1, Dap, Ldha, Tuba1a, Cyb5r3, Rpl4, Cryab, Igfbp5, Plpp1, Pcolce, Rps5, C1qb,
Lum, Hsph1, Cilp, Cygb, Lgals1, Gng11, H2-D1, Atp2a2, GM3601, Ctnnb1, LOC100503721, Gm12191, Serinc3, Oaz1, Hsp90b1, Eif5a, Rpl32, Capza2, S100a10, Srp54a, Gm4076, Cpe, Cd9, Calm2, Ero1a,
Mylip, Sptbn1, Sparcl1, LOC100048552, Prnp, Osbpl3, Rps29, Capn2, F2r, Casq2, Vim, Rplp0, Ifitm3, Jcad, Fkbp9, GM19420, Fabp5, Plac9, Cldn5, Myot, Hadhb, Col4a1, Dcn, Shisa5, Lyz1,
Rpl10, Gm6788, Rps8, Ivns1abp, Tjp1, Cavin2, Tm4sf1, Fhl2, Rpl31-ps12, Ap4s1, Rpl26, Ftl2-ps, Lims2, Ahnak, Tmsb4x, S100a4, Adgrf5, Rplp2, Col1a1, Plagl1, Sox18, Hspd1, H3f3b, Rpl22, Gm10268,
Pkn3, Ctss, Rpl17-ps10, LOC100503055, Dpysl2, Fau, Nckap1, Pecam1, 1200016E24RIK, Gm13430, Actc1, App, Abhd1, Wwtr1, Rps28, Bnip3, Ifitm2, Ndfip1, Rps15a, Fxyd6, Tek, C1qtnf9, Tmsb10, Igfbp7, Tubb5,
C3, Anxa2, Rps21, Rps16-ps2, 3930401B19Rik, Gm5805, Mef2a, Tgfbi, Cltc, Rps18-ps6, H2-T23, Csde1, 1200015M12Rik, Mt2, Srgn, Rpl13, Unc45b, Pfn1, Aqp1, Ltbp4, LOC100044627, Ephx1, Rpl13a, Ramp2, S100a8,
Rps20, Akr1a1, Tspan2, Ppia, Egln3, Cd36, Cct6a, Rpl34, Actg1, Lamp1, H2-Aa, Strn3, Rps4x, Oxct1, Rap1b, Rps23, Cd200, Sgcb, Rpl27a, Bgn, Fkbp1a, Dstn, Colec11, Cd74, Cfh,
Ehd1, Rpl12, Hspb1, Col6a3, Rpl39-ps1, Ccl21a, Arhgdia, Selenof, Fscn1, Ccl6, Adprhl1, Lyz2, Col3a1, Rtl8a, Acta1, Clu, Comt, Psmd14, Loxl1, Col1a2, Rpl37a, Col6a1, Tuba1b, C1qa, Gm19579,
Rpl17-ps9, Synpo2l, Rpl15, H2-Eb1, S100a9, Emp1, Sh3bgr, Pxdn, Ptma, Nrp1, Gm16409, Ube2e1, Rhoj, Adgrl4, Fstl1, Ackr3, Anxa1, Cav2, C1qc, Aplnr, Fabp3, Homer2, H2-K1, Tgm2, Egr1,
Hsp90ab1, Rnase4, Sparc, Rab5a, Morf4l2, Crip2, Ly6e, Tinagl1, Esam, Fmo1, Rps3a1, Pltp, Rps27a, Pygb, Fxyd5, Msn, Apoe, B2m, Col4a2, Ecm1, Myadm, S100a6, Sptan1, Serpinh1, Ubc,
Snx3, Calr, Rpl10a, Anxa5, Rpl35a, Rpl9, Ly6c1, P4hb, Ly6a, Hsp90aa1, Nos3, Hspb7, Alpk3, Hmgb1, Gm5526, Hspb8, Myh7, Igfbp6, Rac1, Col6a2, Ank, Adh1, E430024C06RIK, Tpt1, Rpl23a,
Rpl38, Tspan13, Comp, Shank3, Rpl7a, Lpin1, Mir22hg, Igfbp4, Csrp3, Ubb-ps, Srsf5, H2-Ab1, Gimap4, Selenop, Ankrd23, Eef1b2, Eef1a1, S1pr1, Trim63, Atp1b3, Fbn1, Limd1, Wasf2, Nme2, Gpc1,
Tpm1, Rpl41, Nherf2, Rbp1, Rpl23, Rpl31-ps17, Mmrn2, Mrfap1, Ugp2, Nrap, S100a16, Clic4, Gm10335, Rps7, Selenow, Arpc2, Calm1, Cst3, Myl6, Prkar1a, Nexn, Timp4

Down-regulated or lower (253):
Myl4, Mylk4, Myoz2, Gm12481, Art3, Popdc2, Ndufa2, Gsta4, Cycs, Ces1d, C1qbp, Pygm, Atp5mc1, Ndufv1, Nppa, Gpam, Myl7, Fam174b, Mgst3, Chchd10, Depp1, Ndufs1, Suclg1, Ndufa9, Ech1,
Cox5b, Echs1, Iscu, Il15, Retreg1, Gm16374, Snrpn, Coq9, Ndufs2, Cox7a2, Corin, Acot13, Cs, Creg1, Got2, Dgat2, Alas2, Ndufa7, Kyat3, Fgf13, Scgb1a1, Sord, Psap, Pabpc4, Prdx3,
Aldh6a1, Micos10, Gstk1, Gmpr, Cav1, Cyc1, Sdhaf4, Vdac2, Ephx2, Hint1, Cox8b, Rnaset2a, Hopx, Chchd2, Ndufs8, 6720475J19Rik, Atp5f1d, Kdg4, H1f2, Ndufa10, Dnajc15, Inmt, Uqcr11, Aco2, Acat1,
Aldob, Mcrip2, Uqcrc1, Reep5, Tpi1, Pdha1, Atp5f1c, Cmbl, Cyp4b1, Sln, Mylk3, Hadha, Gsto1, Bckdhb, Cox7a1, Ivd, Fasn, Slc25a11, Prdx2, Mlf1, Rtn2, Ndufa8, Ndufc1, Uqcrh, Scd1,
Ndufb7, Idh3g, Pttg1, Cfd, Usp2, Vegfb, Hsd17b10, Atp5pd, Dynll2, Myh6, Itgb1bp2, Ndufa12, Isca2, Ndufa6, Hibadh, Fhod3, Hddc3, Prdx5, Coq8a, Timm8b, Etfb, Eno3, Micos13, Fh1, Ndufb6,
Ndufb10, Obscn, Plaat3, Cox6b1, Vdac3, Pigp, Cxcl12, Tcap, Gapdh, Rpl3l, Neat1, Ndufa13, Pgam2, Ndufb2, Higd2a, Etfa, Ndufs6, Idh2, Uqcrfs1, Mdh2, Sod2, Ndufb11, Dbp, Sgca, Gatd3a,
Lmod3, Acadl, Acsl1, Acaa2, Phyh, Mrpl39, Gm8225, Ndufc2, Smpx, Ndufs7, Ndufa5, Mpc1, Psme1, Cyp2e1, Got1, Ehd4, Isca1, Nudt8, Tcp11l2, Pfkm, Acadvl, LOC100505088, Ndufs5, Pxmp2, Hrc,
Sdhd, Bpifa1, Slc2a4, Mpi, Uqcrc2, Decr1, Ide, Timm10, Ndrg4, Stard10, Ndufb4c, Gstm1, Herpud1, Slc25a34, Tnni3, Atp1a2, Macrod1, Fsd2, Ndufa11, Dusp1, Atp5mj, Hhatl, Atraid, Gmnn, Map1lc3a,
Cidea, Dhrs7c, Sdhb, Lmod2, Fxyd1, Scarb2, BC094435, Doc2g, Ca3, Atp5mf, Timm17a, Uqcr10, Pnpla2, Selenbp1, Idh3a, Atp5f1e, Tacc2, Ano10, Atp5me, Mrpl55, Myom2, Atp5po, Kcnip2, Ldhb, Txlnb,
Pdk2, Ier3, Ucp1, Ppm1k, Eci1, Vdac1, Acadm, Pdk4, Anapc13, Adipoq, Ca14, Smyd1, Aldoa, Prpf19, Ndufv3, Hadh, Ccn2, Serf2, Art1, Gdpd3, Dlat, Mrpl42, Chpt1, Ndufv2, Timm23,
Ppp2r3a, Cpt1b, Ndufs3
